BRD-K64890080_BI-2536_MCF10A_3_h_1.11_um
Homo sapiens, Harmonizome dataset LINCS L1000 CMAP Signatures of Differentially Expressed Genes for Small Molecules

Set type: small molecule perturbation
Association: gene-small molecule associations by differential expression of gene following small molecule perturbation
Measurement: gene expression by L1000 assay

Increased expression (60):
- KIF2C (kinesin family member 2C)
- DNAJB1 (DnaJ heat shock protein family (Hsp40) member B1)
- GADD45B (growth arrest and DNA damage inducible beta)
- CDKN1A (cyclin dependent kinase inhibitor 1A)
- IER3 (immediate early response 3)
- EGR3 (early growth response 3)
- FZD7 (frizzled class receptor 7)
- CPE (carboxypeptidase E)
- H2BC12L (H2B clustered histone 12 like)
- CARMIL1 (capping protein regulator and myosin 1 linker 1)
- ADAMTS1 (ADAM metallopeptidase with thrombospondin type 1 motif 1)
- NMU (neuromedin U)
- DLX2 (distal-less homeobox 2)
- INSIG1 (insulin induced gene 1)
- JUNB (JunB proto-oncogene, AP-1 transcription factor subunit)
- EEF1A2 (eukaryotic translation elongation factor 1 alpha 2)
- FOSB (FosB proto-oncogene, AP-1 transcription factor subunit)
- DNAJC12 (DnaJ heat shock protein family (Hsp40) member C12)
- SYNGR3 (synaptogyrin 3)
- SAT1 (spermidine/spermine N1-acetyltransferase 1)
- RPL37A (ribosomal protein L37a)
- MAGEA3 (MAGE family member A3)
- FOS (Fos proto-oncogene, AP-1 transcription factor subunit)
- EGR1 (early growth response 1)
- IFI6 (interferon alpha inducible protein 6)
- GATA6 (GATA binding protein 6)
- 1060P11.3
- PAPSS2 (3'-phosphoadenosine 5'-phosphosulfate synthase 2)
- CKB (creatine kinase B)
- NR4A2 (nuclear receptor subfamily 4 group A member 2)
- ENPP1 (ectonucleotide pyrophosphatase/phosphodiesterase 1)
- H2BC5 (H2B clustered histone 5)
- IER5 (immediate early response 5)
- MAGEA6 (MAGE family member A6)
- C14orf132 (chromosome 14 open reading frame 132)
- WSB1 (WD repeat and SOCS box containing 1)
- GALC (galactosylceramidase)
- GSTM3 (glutathione S-transferase mu 3)
- ID2 (inhibitor of DNA binding 2)
- CEMIP2 (cell migration inducing hyaluronidase 2)
- CACNA2D2 (calcium voltage-gated channel auxiliary subunit alpha2delta 2)
- FGG (fibrinogen gamma chain)
- HSPA6 (heat shock protein family A (Hsp70) member 6)
- BRD2 (bromodomain containing 2)
- RPS4Y1 (ribosomal protein S4 Y-linked 1)
- GPX3 (glutathione peroxidase 3)
- CDH1 (cadherin 1)
- PRSS2 (serine protease 2)
- SCNN1A (sodium channel epithelial 1 subunit alpha)
- MLF1 (myeloid leukemia factor 1)
- H2BC12 (H2B clustered histone 12)
- ZFP36 (ZFP36 zinc finger CCCH-type)
- NEBL (nebulette)
- ASMTL (acetylserotonin O-methyltransferase like)
- PTGS2 (prostaglandin-endoperoxide synthase 2)
- CADM1 (cell adhesion molecule 1)
- CLDN10 (claudin 10)
- DPYSL3 (dihydropyrimidinase like 3)
- BBLN (bublin coiled coil protein)
- TFF3 (trefoil factor 3)

Decreased expression (53):
- FAS (Fas cell surface death receptor)
- CXCL14 (C-X-C motif chemokine ligand 14)
- CHD7 (chromodomain helicase DNA binding protein 7)
- CLCA2 (chloride channel accessory 2)
- TNNI2 (troponin I2, fast skeletal type)
- LTF (lactotransferrin)
- S100A8 (S100 calcium binding protein A8)
- KLHL9 (kelch like family member 9)
- SPP1 (secreted phosphoprotein 1)
- CASP1 (caspase 1)
- TACSTD2 (tumor associated calcium signal transducer 2)
- KCNJ2 (potassium inwardly rectifying channel subfamily J member 2)
- CPA3 (carboxypeptidase A3)
- S100A2 (S100 calcium binding protein A2)
- INAVA (innate immunity activator)
- SLC2A5 (solute carrier family 2 member 5)
- JADE2 (jade family PHD finger 2)
- AOX1 (aldehyde oxidase 1)
- HOPX (HOP homeobox)
- KRT14 (keratin 14)
- IL1B (interleukin 1 beta)
- KCNK1 (potassium two pore domain channel subfamily K member 1)
- CHST2 (carbohydrate sulfotransferase 2)
- NUP85 (nucleoporin 85)
- KIF14 (kinesin family member 14)
- MME (membrane metalloendopeptidase)
- DKK1 (dickkopf Wnt signaling pathway inhibitor 1)
- MICALL1 (MICAL like 1)
- KIAA0485
- SPART (spartin)
- MYC (MYC proto-oncogene, bHLH transcription factor)
- SUV39H1 (SUV39H1 histone lysine methyltransferase)
- RRS1 (regulator of ribosome synthesis 1)
- PARP2 (poly(ADP-ribose) polymerase 2)
- TRD (T cell receptor delta locus)
- SPRED2 (sprouty related EVH1 domain containing 2)
- KRT5 (keratin 5)
- ADRB2 (adrenoceptor beta 2)
- CSTA (cystatin A)
- ACSL5 (acyl-CoA synthetase long chain family member 5)
- EGFR (epidermal growth factor receptor)
- SPOCK1 (SPARC (osteonectin), cwcv and kazal like domains proteoglycan 1)
- EVI2B (ecotropic viral integration site 2B)
- KRT17 (keratin 17)
- ATF1 (activating transcription factor 1)
- ADAM12 (ADAM metallopeptidase domain 12)
- HOXA10 (homeobox A10)
- AQP3 (aquaporin 3 (Gill blood group))
- PLN (phospholamban)
- DPP4 (dipeptidyl peptidase 4)
- HMGA2 (high mobility group AT-hook 2)
- EVI2A (ecotropic viral integration site 2A)
- CDCA4 (cell division cycle associated 4)
